CPC018 MCF7 24H-quercetin-10.0
Homo sapiens, Enrichr library LINCS L1000 Chem Pert

Set type: genes differentially expressed after treatment with a drug or compound
Resource: https://clue.io/

Up-regulated or higher (59):
- FNBP1 (formin binding protein 1)
- CD40 (CD40 molecule)
- SH3BP5 (SH3 domain binding protein 5)
- HNRNPA3 (heterogeneous nuclear ribonucleoprotein A3)
- INPP4A (inositol polyphosphate-4-phosphatase type I A)
- IL12A (interleukin 12A)
- CXCR4 (C-X-C motif chemokine receptor 4)
- IFNA14 (interferon alpha 14)
- CFAP68 (cilia and flagella associated protein 68)
- DBI (diazepam binding inhibitor, acyl-CoA binding protein)
- EPOR (erythropoietin receptor)
- BSPRY (B-box and SPRY domain containing)
- CYP51A1 (cytochrome P450 family 51 subfamily A member 1)
- CDC42EP4 (CDC42 effector protein 4)
- PSG3 (pregnancy specific beta-1-glycoprotein 3)
- FOXC2 (forkhead box C2)
- DICER1 (dicer 1, ribonuclease III)
- SEC23A (SEC23 homolog A, COPII component)
- ITPR1 (inositol 1,4,5-trisphosphate receptor type 1)
- TBC1D1 (TBC1 domain family member 1)
- NOX1 (NADPH oxidase 1)
- COL4A3 (collagen type IV alpha 3 chain)
- PCBD1 (pterin-4 alpha-carbinolamine dehydratase 1)
- NPR1 (natriuretic peptide receptor 1)
- INTS9 (integrator complex subunit 9)
- JUN (Jun proto-oncogene, AP-1 transcription factor subunit)
- PIGF (phosphatidylinositol glycan anchor biosynthesis class F)
- ZNF148 (zinc finger protein 148)
- POLR2I (RNA polymerase II subunit I)
- ITGA2 (integrin subunit alpha 2)
- NR4A3 (nuclear receptor subfamily 4 group A member 3)
- TM9SF1 (transmembrane 9 superfamily member 1)
- DGAT1 (diacylglycerol O-acyltransferase 1)
- CCDC30 (coiled-coil domain containing 30)
- COMMD8 (COMM domain containing 8)
- HUS1 (HUS1 checkpoint clamp component)
- DTX2 (deltex E3 ubiquitin ligase 2)
- MTCL1 (microtubule crosslinking factor 1)
- MLEC (malectin)
- DMWD (DM1 locus, WD repeat containing)
- B9D2 (B9 domain containing 2)
- PWP1 (PWP1 homolog, endonuclein)
- ZSWIM8 (zinc finger SWIM-type containing 8)
- CHAC1 (ChaC glutathione specific gamma-glutamylcyclotransferase 1)
- ITIH4 (inter-alpha-trypsin inhibitor heavy chain 4)
- ITGA5 (integrin subunit alpha 5)
- BEX4 (brain expressed X-linked 4)
- LILRB3 (leukocyte immunoglobulin like receptor B3)
- UCP3 (uncoupling protein 3)
- BCKDHB (branched chain keto acid dehydrogenase E1 subunit beta)
- YME1L1 (YME1 like 1 ATPase)
- CSF2RA (colony stimulating factor 2 receptor subunit alpha)
- ITGA6 (integrin subunit alpha 6)
- PPP2R5D (protein phosphatase 2 regulatory subunit B'delta)
- ALG12 (ALG12 alpha-1,6-mannosyltransferase)
- LOX (lysyl oxidase)
- ATP2B1 (ATPase plasma membrane Ca2+ transporting 1)
- EDEM1 (ER degradation enhancing alpha-mannosidase like protein 1)
- NCR1 (natural cytotoxicity triggering receptor 1)

Down-regulated or lower (26):
- CHD3 (chromodomain helicase DNA binding protein 3)
- CIZ1 (CDKN1A interacting zinc finger protein 1)
- GP9 (glycoprotein IX platelet)
- CENPN (centromere protein N)
- CAMSAP1 (calmodulin regulated spectrin associated protein 1)
- CD93 (CD93 molecule)
- C11orf71 (chromosome 11 open reading frame 71)
- DNAJA2 (DnaJ heat shock protein family (Hsp40) member A2)
- ETS2 (ETS proto-oncogene 2, transcription factor)
- ADGRB1 (adhesion G protein-coupled receptor B1)
- WIPF2 (WAS/WASL interacting protein family member 2)
- DSN1 (DSN1 component of MIS12 kinetochore complex)
- CLSTN3 (calsyntenin 3)
- RETREG2 (reticulophagy regulator family member 2)
- CACNB1 (calcium voltage-gated channel auxiliary subunit beta 1)
- ALDH6A1 (aldehyde dehydrogenase 6 family member A1)
- CIB2 (calcium and integrin binding family member 2)
- SYNE2 (spectrin repeat containing nuclear envelope protein 2)
- GTF2E2 (general transcription factor IIE subunit 2)
- DR1 (down-regulator of transcription 1)
- ELK4 (ETS transcription factor ELK4)
- ABCB6 (ATP binding cassette subfamily B member 6 (LAN blood group))
- DSP (desmoplakin)
- CAPN6 (calpain 6)
- GPR161 (G protein-coupled receptor 161)
- HADHA (hydroxyacyl-CoA dehydrogenase trifunctional multienzyme complex subunit alpha)
